# Bexarotene_NCI-H1573

Organism: Homo sapiens
Source: Harmonizome dataset Tahoe Therapeutics Tahoe 100M Perturbation Atlas
Set type: drug perturbation
Association: gene-drug perturbation associations by differential expression of gene following drug perturbation
Measurement: gene expression by RNA-seq

Bexarotene perturbation in NCI-H1573 cell line (Tahoe Therapeutics)

Increased expression (100):
- LAMC2 (laminin subunit gamma 2)
- MCL1 (MCL1 apoptosis regulator, BCL2 family member)
- ACSL3 (acyl-CoA synthetase long chain family member 3)
- SCD (stearoyl-CoA desaturase)
- LMO7 (LIM domain 7)
- CD55 (CD55 molecule (Cromer blood group))
- ERRFI1 (ERBB receptor feedback inhibitor 1)
- SEMA3C (semaphorin 3C)
- USP53 (ubiquitin specific peptidase 53)
- SOD2 (superoxide dismutase 2)
- PDLIM5 (PDZ and LIM domain 5)
- DSCAM (DS cell adhesion molecule)
- PTPN12 (protein tyrosine phosphatase non-receptor type 12)
- SAMD4A (sterile alpha motif domain containing 4A)
- HERC4 (HECT and RLD domain containing E3 ubiquitin protein ligase 4)
- AKAP13 (A-kinase anchoring protein 13)
- ARHGAP21 (Rho GTPase activating protein 21)
- SLTM (SAFB like transcription modulator)
- FNIP1 (folliculin interacting protein 1)
- BCAR3 (BCAR3 adaptor protein, NSP family member)
- ASPH (aspartate beta-hydroxylase)
- SDC4 (syndecan 4)
- ENSA (endosulfine alpha)
- MACF1 (microtubule actin crosslinking factor 1)
- MYO1D (myosin ID)
- ATP2B1 (ATPase plasma membrane Ca2+ transporting 1)
- ITGA2 (integrin subunit alpha 2)
- RASA2 (RAS p21 protein activator 2)
- SCEL (sciellin)
- ITGB1 (integrin subunit beta 1)
- CXCL8 (C-X-C motif chemokine ligand 8)
- HIVEP2 (HIVEP zinc finger 2)
- DOCK5 (dedicator of cytokinesis 5)
- OSMR (oncostatin M receptor)
- LAMA4 (laminin subunit alpha 4)
- OXSR1 (oxidative stress responsive kinase 1)
- BMP6 (bone morphogenetic protein 6)
- KCNMA1 (potassium calcium-activated channel subfamily M alpha 1)
- NPC1 (NPC intracellular cholesterol transporter 1)
- DOCK4 (dedicator of cytokinesis 4)
- CEACAM5 (CEA cell adhesion molecule 5)
- PITPNC1 (phosphatidylinositol transfer protein cytoplasmic 1)
- MAST4 (microtubule associated serine/threonine kinase family member 4)
- THSD4 (thrombospondin type 1 domain containing 4)
- EFNA5 (ephrin A5)
- PHLDB2 (pleckstrin homology like domain family B member 2)
- ELL2 (elongation factor for RNA polymerase II 2)
- PTPRM (protein tyrosine phosphatase receptor type M)
- TNFAIP8 (TNF alpha induced protein 8)
- VMP1 (vacuole membrane protein 1)
- BIRC3 (baculoviral IAP repeat containing 3)
- FZR1 (fizzy and cell division cycle 20 related 1)
- HECTD1 (HECT domain E3 ubiquitin protein ligase 1)
- USP34 (ubiquitin specific peptidase 34)
- B3GNT5 (UDP-GlcNAc:betaGal beta-1,3-N-acetylglucosaminyltransferase 5)
- DSPP (dentin sialophosphoprotein)
- TSC22D2 (TSC22 domain family member 2)
- ITPRID2 (ITPR interacting domain containing 2)
- FBXL5 (F-box and leucine rich repeat protein 5)
- AKAP12 (A-kinase anchoring protein 12)
- MYO5B (myosin VB)
- ANXA1 (annexin A1)
- LAMC1 (laminin subunit gamma 1)
- PATJ (PATJ crumbs cell polarity complex component)
- GULP1 (GULP PTB domain containing engulfment adaptor 1)
- ZBTB20 (zinc finger and BTB domain containing 20)
- RAPGEF2 (Rap guanine nucleotide exchange factor 2)
- SPAG9 (sperm associated antigen 9)
- MYH9 (myosin heavy chain 9)
- MAP4K4 (mitogen-activated protein kinase kinase kinase kinase 4)
- SEPTIN10 (septin 10)
- OFD1 (OFD1 centriole and centriolar satellite protein)
- PTPRJ (protein tyrosine phosphatase receptor type J)
- MAP3K5 (mitogen-activated protein kinase kinase kinase 5)
- SREBF2 (sterol regulatory element binding transcription factor 2)
- FBXW7 (F-box and WD repeat domain containing 7)
- ITSN2 (intersectin 2)
- CYP24A1 (cytochrome P450 family 24 subfamily A member 1)
- NEDD4L (NEDD4 like E3 ubiquitin protein ligase)
- GPRC5A (G protein-coupled receptor class C group 5 member A)
- FDPS (farnesyl diphosphate synthase)
- AHNAK2 (AHNAK nucleoprotein 2)
- MYO6 (myosin VI)
- GPATCH2L (G-patch domain containing 2 like)
- CYTH1 (cytohesin 1)
- FMNL2 (formin like 2)
- JMJD1C (jumonji domain containing 1C)
- RAI14 (retinoic acid induced 14)
- RNF149 (ring finger protein 149)
- EP300 (EP300 lysine acetyltransferase)
- DIP2B (DIP2 acetate--CoA ligase B (putative))
- SRGAP1 (SLIT-ROBO Rho GTPase activating protein 1)
- RCOR1 (REST corepressor 1)
- LIPH (lipase H)
- RALGAPA2 (Ral GTPase activating protein catalytic subunit alpha 2)
- TANC2 (tetratricopeptide repeat, ankyrin repeat and coiled-coil containing 2)
- AGPAT4 (1-acylglycerol-3-phosphate O-acyltransferase 4)
- RB1 (RB transcriptional corepressor 1)
- MYO1E (myosin IE)
- HMGA2 (high mobility group AT-hook 2)

Decreased expression (100):
GAPDH, TMSB10, HSP90B1, NDRG1, FTL, PKM, MT2A, TXNRD1, RPS3, PTMA, HSPA5, ERO1A, SEC61G, LOC112694756, TPT1, GCLC, RPL35A, P4HB, RPS6, RPLP1, FTH1, PABPC1, RPS25, PDIA3, MYOF,
DNAJC3, RBPJ, NAMPT, CAV1, RPS8, MORF4L2, GRAMD1B, H1-0, LRP1B, CST3, VOPP1, ANKRD11, AGO2, RPL37A, RPS24, TES, FHIP1A, RPS12, HYOU1, ENO1, RPL34, EGR1, EGLN3, BRWD1, EIF1,
UVRAG, RPLP0, HELZ, KRT7, RACK1, RPL30, LRP12, RPL23, S100A9, RPS21, RPL19, S100A10, RPS23, STAT1, CANX, YWHAZ, LDHA, HSP90AA1, RPL5, HDLBP, HMGA1, SLC7A11, PPFIA1, ARID2, TPI1,
EGFR, KTN1, B2M, DDX5, PHLDA1, RPS29, BBX, ZNF292, PDIA6, RPL8, AKR1C1, RPL37, HSP90AB1, ANKRD12, SEMA4B, RPS14, PCBP2, PGK1, TMEM165, RPS19, TKT, TAF1D, EMP1, CALR, NUCKS1
